Gene list: atazanavir
Species: Homo sapiens
Database: Harmonizome dataset LINCS L1000 CMAP Chemical Perturbation Consensus Signatures
Set type: small molecule perturbation
Association: gene-small molecule associations by differential expression of gene following small molecule perturbation
Measurement: gene expression by L1000 assay

Increased expression (1):
E2F2

Decreased expression (1):
- RBM34 (RNA binding motif protein 34)
